LJP006 BT20 24H-sirolimus-10
Homo sapiens, Enrichr library LINCS L1000 Chem Pert

Set type: genes differentially expressed after treatment with a drug or compound
Resource: https://clue.io/

Up-regulated or higher (75):
- POSTN (periostin)
- RNMT (RNA guanine-7 methyltransferase)
- PSRC1 (proline and serine rich coiled-coil 1)
- HSPA1A (heat shock protein family A (Hsp70) member 1A)
- CLU (clusterin)
- ENPP2 (ectonucleotide pyrophosphatase/phosphodiesterase 2)
- RAB13 (RAB13, member RAS oncogene family)
- UCHL1 (ubiquitin C-terminal hydrolase L1)
- MT1F (metallothionein 1F)
- RAP1GAP (RAP1 GTPase activating protein)
- TGIF1 (TGFB induced factor homeobox 1)
- SQSTM1 (sequestosome 1)
- SCGB2A1 (secretoglobin family 2A member 1)
- EPHX1 (epoxide hydrolase 1)
- PSD3 (pleckstrin and Sec7 domain containing 3)
- LAMP2 (lysosome associated membrane protein 2)
- DNAJB2 (DnaJ heat shock protein family (Hsp40) member B2)
- P4HTM (prolyl 4-hydroxylase, transmembrane)
- RAC2 (Rac family small GTPase 2)
- KLHDC2 (kelch domain containing 2)
- TRAPPC6A (trafficking protein particle complex subunit 6A)
- CHMP1B (charged multivesicular body protein 1B)
- CRIP1 (cysteine rich protein 1)
- TPD52L1 (TPD52 like 1)
- YPEL5 (yippee like 5)
- BAZ2B (bromodomain adjacent to zinc finger domain 2B)
- HTATIP2 (HIV-1 Tat interactive protein 2)
- SAT1 (spermidine/spermine N1-acetyltransferase 1)
- GAA (alpha glucosidase)
- OLFML3 (olfactomedin like 3)
- SPARC (secreted protein acidic and cysteine rich)
- CHI3L1 (chitinase 3 like 1)
- HNMT (histamine N-methyltransferase)
- CPD (carboxypeptidase D)
- RPL31 (ribosomal protein L31)
- H1-2 (H1.2 linker histone, cluster member)
- F13A1 (coagulation factor XIII A chain)
- SUV39H1 (SUV39H1 histone lysine methyltransferase)
- LGALS8 (galectin 8)
- MBTPS1 (membrane bound transcription factor peptidase, site 1)
- MT1G (metallothionein 1G)
- IL13RA1 (interleukin 13 receptor subunit alpha 1)
- CITED2 (Cbp/p300 interacting transactivator with ED-rich tail 2)
- SELENOP (selenoprotein P)
- HBP1 (HMG-box transcription factor 1)
- ELANE (elastase, neutrophil expressed)
- IFT27 (intraflagellar transport 27)
- RBM47 (RNA binding motif protein 47)
- KLHL24 (kelch like family member 24)
- NPC2 (NPC intracellular cholesterol transporter 2)
- CBR3 (carbonyl reductase 3)
- RB1CC1 (RB1 inducible coiled-coil 1)
- MAN2A1 (mannosidase alpha class 2A member 1)
- KDM5A (lysine demethylase 5A)
- RAB31 (RAB31, member RAS oncogene family)
- H2AC6 (H2A clustered histone 6)
- TANK (TRAF family member associated NFKB activator)
- SEPTIN10 (septin 10)
- GSTZ1 (glutathione S-transferase zeta 1)
- SORL1 (sortilin related receptor 1)
- MAN2B1 (mannosidase alpha class 2B member 1)
- HMOX1 (heme oxygenase 1)
- GABARAPL1 (GABA type A receptor associated protein like 1)
- VCAN (versican)
- IDS (iduronate 2-sulfatase)
- CDK19 (cyclin dependent kinase 19)
- FNDC3B (fibronectin type III domain containing 3B)
- SLC2A10 (solute carrier family 2 member 10)
- CYBRD1 (cytochrome b reductase 1)
- CYP27A1 (cytochrome P450 family 27 subfamily A member 1)
- ABHD4 (abhydrolase domain containing 4, N-acyl phospholipase B)
- CBLB (Cbl proto-oncogene B)
- NUCB2 (nucleobindin 2)
- TSKU (tsukushi, small leucine rich proteoglycan)
- FN1 (fibronectin 1)

Down-regulated or lower (98):
NOLC1 KLF5 PRKCZ YWHAE G0S2 SRM SMYD3 SFN EIF5A AREG PGC PFKP PI3 IPO5 AEBP1 ARL4C SERPINE2 UBE2E3 S100A2 MLF1 EFNB2 HIGD1A PRSS2 ADO LTF
GFOD1 ACTG2 KRT17 RIOX2 GAL CCDC86 SNRPA1 NADK S100A9 LAMA4 KLF4 NOP16 ANXA3 AKAP1 PHLDA2 PRSS3 FABP5 RRAS2 CXCL8 CAV1 SERPINE1 IFRD2 CCT2 ENO1 MRTO4
TFRC BZW2 PKIA C6orf62 DHCR24 PAICS TGFBR2 SPRR1A ID1 FILIP1L TGFA TSR1 PNP NXN KLF10 DDIT4 MICAL2 BNIP3 PSMC3 S100A7 S100P PLBD1 MYBL2 UCHL3 AKAP12
NBL1 DHRS2 FHL1 IDH3A CENPU MALL PELI1 BASP1 SERPINB5 HMGCS1 S100A8 LAPTM4B PRPF19 CAV2 GADD45A IGKC TLCD3A LDHA TES JPT1 PPAT GTPBP4 GPRC5A
